# FASTKD5

Organism: Homo sapiens
Source: Enrichr library LINCS L1000 CRISPR KO Consensus Sigs
Set type: genes differentially expressed after knockdown, knockout, mutation or overexpression of the named gene
Resource: https://maayanlab.cloud/sigcom-lincs/#/Download

Up-regulated or higher (248):
CA12, HLA-DOB, COQ8A, CHL1, CD19, SRPK2, IGFBP5, TLN1, HNMT, OPN3, DHDDS, NME3, LY86, TBC1D9B, AHNAK, PCNA, FBN2, RRM2, IER5, LMO4, WNT5A, ARG1, ZBTB38, TPK1, WASL,
CROT, TCF4, ABCC3, ZFP36L1, CPS1, SUCLG2, ANK2, PTCD1, CYBA, DGKD, MEIS2, ABAT, FHL1, NT5DC2, SCUBE2, DPYSL4, HEPH, NEFH, IGF2BP3, LYN, UCP2, GATA6, ALDOB, EIF1AY, DEGS1,
BLNK, GINS1, ADH1B, MYH10, SMARCD3, LIPG, EPHA4, RNPEP, MS4A1, TM4SF4, CCR2, KIF14, TCAF1, PUS7, ITGB4, GPR37, KDM5D, EFHD2, HSD17B4, NOTCH2, ADAMTS1, KLF4, TFPI2, TMEM168, TMEM100,
CAV1, ANXA5, IARS2, LGALS4, CDC42, CCL19, EIF4G3, GUSB, ACKR3, SUPV3L1, CHST15, MARCKS, IQGAP2, TGFBI, USP48, LGALS1, SLC12A2, CELSR2, TOM1L1, GSTK1, KCTD12, CYP1B1, PEG3, MELK, ABL1,
DTL, PDIA4, UPP1, PALLD, TBC1D9, ABCF1, CLIC3, NEK3, AKR1B10, DUSP5, VEGFC, ABCA8, OPHN1, CD1D, AKR1C2, TDO2, HCK, HP, PMEL, PYCARD, FABP1, PCK1, HACD3, TRPM4, IRS1,
CAPN2, MYBPC1, GJA1, ENC1, MEST, F3, IRF4, NADK, LTB, NUDT15, TNFRSF11B, NR2F1, ATP1A2, DDX42, SALL1, SH3BGRL, SLC4A4, RAB21, RNH1, ZWINT, RNPS1, BASP1, CALD1, ARNT2, TSPAN8,
GOLGA8A, EFEMP1, OXA1L, PSD3, AMIGO2, PDLIM3, CA14, SCD5, RELB, C7, SPG7, RPS4Y1, UPF3A, PCLAF, CCND2, KYAT3, CRYBG3, RTN3, MPHOSPH8, RUNDC3B, MUC1, HOPX, CDK14, PHTF2, COG2,
ALDH3A1, NUSAP1, ADGRL2, TRIP6, CTSC, EVL, FOXF1, PBX1, POU2AF1, EXT1, MMD, CAV2, EFNB2, RPS6KA1, PLPPR1, CAPN3, G0S2, CDK5RAP3, NUDT11, CLIC2, HDDC2, MDK, PTPRK, FLNC, NELL2,
CD79A, ELOVL2, KCNQ1, SNCA, GSTP1, PCCB, HHEX, CA2, THBS1, RELN, SLC39A6, FANCI, NAV3, PTTG1, ADCY1, CASP1, USP13, NEDD9, RIOX2, SERPINE2, TIMP1, KCNN2, FGFR3, PLCB3, CANT1,
TCL1A, ME1, GREM1, LTF, PER3, LDB3, PAX5, TRIB2, CELSR1, GNB2, TCIRG1, BANK1, DEPTOR, HOMER1, NOTCH2NLA, NBPF10, DMBT1, PHLDA2, TLE1, ABCA12, GOLM1, TFF3, TYRP1

Down-regulated or lower (246):
ABCG1 ACOX2 ACP5 ADA ADCY3 ADGRG2 ANGPT1 APOBEC3B APOBEC3G ASCL1 ATF3 ATP6V1C1 ATP9A B3GNT2 BACE2 BAMBI BCR BEX1 BEX4 BHLHE41 BIK BSPRY BTG3 C1QA C1QB
CALCA CALR CBX6 CCL4 CCN5 CCP110 CD200 CD3D CD58 CD59 CD99 CGRRF1 CHI3L1 CHST11 CLEC11A CLNS1A CLTB CNPY3 COBL COL11A1 COL2A1 COMP COXFA4L2 CP CPA3
CREG1 CST1 CSTA CXCL14 CYFIP2 CYP4B1 DEFB1 DENND2D DHRS2 DKK1 DKK4 DLK1 DLX5 DNAJC12 DNMT3A DOCK4 DUSP2 EDN3 EIF2S3 ELOC EMP1 EMP2 ENSA ERVMER34-1 FADS1
FARSA FGFR1 FUT1 FXYD2 FZD6 GAB2 GAD1 GALNT14 GAPDH GATA2 GLUL GNA11 GNA15 GOLT1B GPX3 GPX7 GRB7 GTPBP2 HEY1 HLA-DQA1 HLA-DRA HOOK2 HOXB2 HOXB7 HOXC6
HSD17B11 HSPB8 IDO1 IFIT1 IFRD2 IGFBP2 IL1B INSR ITM2A JOSD1 JUN KAT6B KCNS3 KDM3A KIT KRT13 KRT15 KRT18 KRT19 KRT23 KRT5 LCK LCN2 LDOC1 LHFPL2
LPIN1 LYRM1 LZTFL1 MAFF MAGEA12 MAGEA3 MAGEA4 MAGEA6 MAOB MBNL2 MCTS1 MIA MYLIP NCOA1 NDRG1 NLK NNMT NPTX2 P4HA1 PDE4DIP PDGFRL PDZD2 PEG10 PFDN4 PI3
PKN1 PLIN2 PLPP2 PMP22 PPP1R15A PPP1R16B PPP1R3C PRAME PRKX PRNP PROM1 PRR5 PSMD10 PTH2R PTN PUM2 PXDN RABAC1 RAP1GAP2 RAPGEF5 RBM7 RCN1 RETREG1 RHCG RNF144A
RNFT1 RRAGD S100A2 S100A7 S100A8 SAP30 SCG2 SCGB2A1 SCNN1A SCYL2 SDC2 SELENOP SELL SERPINI1 SLC1A1 SLC22A4 SLC26A2 SLC27A2 SLC37A4 SLC39A8 SLC9D1 SLPI SMAD1 SNX7 SORL1
SPINK2 SPINT1 SPINT2 SPOCK1 SPRR3 SSR4 ST13 STK26 STK38L SYT17 TAF9B TASP1 TCEAL9 TCN1 TCTA TENT5A TFAP2C THAP11 TLE2 TLR2 TNFAIP6 TNFSF4 TNS1 TOX TP53BP1
TPSAB1 TPSB2 TRAF3IP2 TRH TRIM29 TSC22D1 TUBB2B TXNDC9 UBFD1 USP11 USP22 VAMP8 VSIG4 WDR48 WT1 XBP1 ZBTB16 ZMYND8 ZNF165 ZNF443 ZNF654
